# GPR35 knockdown 96h HT29

Organism: Homo sapiens
Source: Enrichr library L1000 Kinase and GPCR Perturbations
Set type: genes differentially expressed after knockdown, knockout, mutation or overexpression of the named gene
Resource: https://clue.io/

Up-regulated or higher (300):
TEX41, VPS33B, LPAR4, MMP16, ADAM2, LINC00328, RPS15A, ERC2-IT1, OXLD1, HS3ST3B1, PRSS1, RBPJ, CD6, CD28, JAK3, STAMBPL1, IQSEC3, TNN, RAD51B, ZMYND8, MADCAM1, PPP2R1A, LMTK1, WRNIP1, LIG3,
ADARB2, EXOC6B, ZIC4, KHDRBS1, NDUFAF5, ABCA6, AKAP13, ATRX, BSN, CEBPE, SCN7A, SPTLC3, ZNF493, SPG7, CUL7, SERGEF, CDK13, NKX2-5, ZNF24, ATF5, VENTXP1, HSD17B3, ANK1, POU6F1, PIK3IP1,
KDM4A, MAPK8IP2, SNCG, CCL13, PCDHA9, TBX2, ZNF3, LOC399904, ZDHHC3, EPOR, ETAA1, RAB3IL1, H4C13, LOC100129250, LOC100134713, RBM26, TRPC6, TRMT9B, OR7C1, ATP2B3, ADCY10, FASTKD4, PNLIP, TMEM151B, TSR2,
WNT4, H6PD, ARFGAP2, DKFZP434C153, ZNF518A, HYDIN, NFE2L1, LOC100507164, RPL3, DMD, LAS1L, CD209, SEMA6C, NEUROG3, PIGB, PTTG3P, LRCH1, ATP1B4, LY6G6E, CABP5, MYF6, TBX4, PLCH1, ECH1, LINC03124,
ZNF236, VPS39, ZCWPW1, MCF2, PAFAH1B3, SLC25A42, EFNA4, NCOA3, GOLGA6A, LGALS4, EEF1G, COL4A3, TSPY1, DDR1-DT, HSF4, GRK3, IL17A, LOC100507009, CNOT8, TKFC, ADAMTSL2, THRA, MC1R, SMIM2, SPACA1,
PPIA, WDR59, TBX6, SCTR, ARMC9, C14orf93, THAP3, PIGO, DZIP3, RPS3, RHO, DAPK2, KRT37, GLP1R, ZNF343, CYP7A1, ERMAP, NPDC1, AZGP1P1, MKRN3, KCTD2, CHEK2, SPOP, CHRND, CBX8,
CPNE1, STXBP6, BRWD1, ZSWIM1, AKAP8L, WDR25, IL21, TUBA8, RHD, LOC100129648, ADAM5, KLHL25, FAIM2, GLRA1, LRTM1, ALDOC, PNLIPRP1, ANGEL1, KCNA2, RPS20, KDM5B, TMEM74B, MRTFA, CELSR3, ADGRF1,
SERPINA3, PBOV1, REG1CP, ST6GALNAC2, PRDM9, RECQL5, ARHGEF15, MYF5, ADRB3, ELF5, PHF3, ARL6IP4, CDC25C, TK2, RASGRF1, NRG2, CYP2F1, EFNB1, VN1R1, MYH15, FAM174B, PCDH11Y, RFX3, ATP5IF1, RAB11FIP3,
BTN2A3P, OLFM1, GSTZ1, MYOD1, LYRM9, SOX4, MGAT3, RPL18, MUSK, ZNF442, KIR3DX1, SCARB1, TSC22D4, NMRK2, TP53BP2, RUNX2, TEDAR, ZFP36L1, NECTIN1, MCM3AP, LOC145678, BICDL1, TAS2R7, MNX1, ZNF419,
AKIRIN2-AS1, MAGEB3, RPL13A, NIN, HTR7P1, COQ8A, C10orf95, EID1, TERF2IP, KCNC3, TBR1, CCL25, PLA2G3, KLF1, OR12D2, AOAH, KCNQ1, WDFY3, VPS8, TADA3, MTF2, CROCC, PI4KB, CASS4, KTN1,
PHLPP1, POMT2, VPS13D, KIR2DL2, RPAP1, TSHR, NPY6RP, GNL3LP1, H2BC14, SEPTIN4, KNL1, SRSF11, JMJD7, PCDHB11, PDE11A, C3orf18, IKZF1, SPN, NIPSNAP1, GDF5, LOC646934, INSL6, SGCA, EPHB2, CD2BP2,
TMUB2, MSH4, NEUROD6, ABCC5, HMGCL, ZMYM3, TCP10L3, EXOSC7, LUZP2, ZC3H7B, MOGAT2, PUM1, PNPLA2, CFL1, IST1, TAB1, GIPR, ZNF174, ELAC1, ST8SIA1, FOLR2, DUT, CTNNAL1, MYCNOS, DBP

Down-regulated or lower (300):
PARP11, KCNH4, CD300A, ZNF550, UBE2D2, SMPD1, KANSL3, FSHR, ACAT2, KLHL29, NCAPH2, FH, HUS1, PDS5A, NR2C2, GUCY1A2, NUP54, RPS3A, GABRA2, MCM3, GRTP1, DRD4, TOP3A, KLHL22, CD58,
CRK, EDN2, PARD6B, PRKACG, TAF4, RBL1, KRT33B, NTNG1, SLC25A23, LPCAT3, ANO2, CLN8, DGCR8, MTMR1, BUD31, FERRY3, CDKN2A-AS1, PUF60, RPL21, KIAA0040, GSN-AS1, SYNJ2, IL12A, SOCS7, CEP135,
KLHL1, LOC100287483, HLA-DRB4, EGR4, DDO, DLGAP2, N4BP2L1, FAM20B, ATP2A2, RPS10, RFX1, PIWIL2, FAM90A1, KCNA10, CIB2, PPARA, CRYGC, HOXA4, SSTR1, GMNN, URB1, MAPK4, PTCH2, CEP43, PRAMEF10,
IL18R1, DCLK2, GABRQ, PRMT2IP, PYGO1, RBMXL2, KCNQ4, WASHC5, WDR62, LRIT1, RBM48, POLR2I, CTNS, ZNF44, AGAP2, KCNJ10, TRIM13, EFR3B, CRYBA2, VPS53, CNTNAP3B, METTL4, RPS23, WNT6, PEX26,
PPP1R2C, OR3A2, SHOX, H2AP, WTAP, TTPA, TRPC2, CDK1, HCFC1, SHPK, IFNA17, TRMT2A, PRPS1L1, ZZEF1, ITPK1, NDST3, CNGB1, DUS2, BRF1, CHRNA10, FCGR1A, KMT2D, HSPA8, GLP2R, TPSD1,
NUP88, OTUD7B, CCKAR, HNRNPA3P1, BTBD7, DHODH, TP53AIP1, SPAM1, SMPD2, GPT, HECW1, LOC100505870, ALOX12P2, DCHS2, SLC8A1, CEACAM3, KLHL20, BAIAP2L2, OPN1SW, RARA, TOPBP1, BIRC5, GRM8, QSER1, EEF1A1,
ZNF783, PRRG3, RASSF7, LGALS8, TRAM2, RNF31, NPAP1, ARFGEF2, SF3B4, ASMTL-AS1, S1PR2, NPY4R, SLITRK2, EIF3K, ACD, MPP3, LMTK2, SHMT1, DVL2, FGF16, SRRT, GTF2A2, CDADC1, RPL7A, SFI1,
KCNV2, MAU2, MLL4, PCBD1, ATP6V1D, RGS14, GLRX3, RAD51, CCNF, TCERG1, TULP2, SLC12A7, GNPDA1, HDAC2, NRL, PHLPP2, MBL2, CHRNE, HPS1, CASC3, TIMM10B, MAP7D3, RFC4, KIAA1614, GARNL3,
SDHAF1, MTRF1L, RIPOR1, FAM186A, RAB3B, PAPPA2, ERC1, TMSB10, SGSM2, SUPT7L, THAP11, CTC1, CPT1A, TRIP11, CRELD2, NUDT7, METTL8, DYM, TAS2R4, PIDD1, LIMK1, SF3A2, COLQ, NPHP1, SLC7A2,
MASP2, SLC9A3, NOC4L, LCAT, TMEM121, ABL2, CHAF1B, ABCB11, CEP192, SPDEF, LSM14A, XIAP, QRSL1, RPS13, MTOR, PDE6A, ZNF639, TMEM41B, MED27, INTS7, SERPINA10, IGHV5-78, CEBPB, AGXT, GP5,
CHPF2, HCG4B, NRIP1, ERCC8, SSUH2, ULK4, HERC3, EIF3F, DRD2, MIA2, DPYSL4, ADRA1D, WDR55, TRPC3, MUS81, STAT2, H2BC13, PRKAA2, ELK4, SGF29, ELL, AQP2, SHH, CGGBP1, NOP14-AS1,
FOXD2, CYTH3, ISG20L2, SLC12A4, FHIP2B, ZNF394, GSDMD, SNTB2, SBF1, NT5M, CHRNB3, CNR1, SEC14L3, HMGB3P1, TOE1, ROCK2, CIAO3, ALX3, PPRC1, BCL2, CRYBA4, ZNF143, MINDY2, SLC35C1, PCNA
